# GSE90531 HDAC3f f;Cre-HDAC3betaKO Mm Islet

Organism: Homo sapiens
Source: Enrichr library Diabetes Perturbations GEO 2022
Set type: genes differentially expressed in disease samples or models against controls
Resource: https://appyters.maayanlab.cloud/#/Gene_Expression_T2D_Signatures

Down-regulated or lower (171):
ACP5, ADAMTSL3, ADM2, ALDOB, AMDHD1, ANG, APOF, ASCL1, ASPDH, ATF3, AZGP1, B3GNT5, BATF2, BHLHE22, BMF, BPI, CAPN11, CBLC, CBLN2, CCL4, CCNB1IP1, CD2, CD3G, CD79A, CDX4,
CNGA1, CNTROB, COL4A6, COX6A2, CRYBB3, CSF2RB, CXCL10, CYP17A1, DAPK2, DDI2, DEFB1, DNASE2B, DPYS, ECSCR, EFCAB8, EFEMP2, EMX1, ENDOU, ETV5, F2, F2RL3, FABP12, FAM163A, FAM187A, FANK1,
FGR, FHAD1, FLG, FXYD2, GAST, GIMAP7, GLOD5, GNGT2, GP9, GPHB5, GSTO2, GSTT4, GYS2, GZMK, HCRTR2, HGD, HMGCS1, HMGN3, HP, HTR5A, ICAM2, IGFBP5, IMPG1, IQUB, ISM2,
ITGAD, JCHAIN, KCNAB3, KCNJ9, KLHL30, KRT27, LEFTY1, LRRC46, LSM7, MADCAM1, MAK, MC5R, MEIG1, MICALL2, MKRN3, MS4A14, MSC, MSMO1, MYCT1, MYRFL, NBL1, NECAB2, NEUROG3, NMB, NMBR,
NME9, NPB, NR1I2, NUPR1, OSM, OSR1, OSTN, P2RY10, PADI1, PDE6C, PEMT, PLAUR, PPP1R42, PRR29, RASD2, REC114, RFX8, RGS16, RGS22, RGS4, RGS8, RIBC2, RINL, RNASE4, RNF183,
RNF225, ROS1, RXFP2, S100A4, S100A8, S100A9, SBK2, SCN4A, SEC14L3, SERINC4, SGK2, SHC3, SLAMF1, SLC14A2, SLC15A2, SLC6A19, SLC9A2, SMC1B, SMIM17, SMTNL2, SPACA1, SPATA17, SPO11, SPSB4, SSTR5,
STAB2, TAS1R2, TBL1XR1, TCF23, TEKT4, TFAP2B, TH, TMEM212, TMEM217, TMEM40, TMIGD3, TNF, TRIM38, TTC36, TTYH1, ULBP1, WDR38, WFIKKN2, XKRX, ZDHHC22, ZP2

Study: GSE90531
